Organism: Rattus norvegicus
Source: Enrichr library DrugMatrix
Set type: genes differentially expressed in rat or human cells and tissues after a compound
Resource: https://ntp.niehs.nih.gov/drugmatrix/

Up-regulated or higher (318):
Echdc2, Lrpprc, Psmd6, Ftcd, Pdk4, LOC364802, Clpx, Ndufa5, Psmc1, Nme2, Crat, RGD1565157, Acsl1, Slc25a20, Eif2s1, Dusp11, Hadh, Enc1, Eif3g, Nr1h3, Hacl1, Snrpel1, Slc4a4, Phb2, Txn1,
Sar1b, Fmo5, Lrp11, Cycs, Eci3, Icam1, Retsat, Rps17, Glyatl2, Mrps30, Cacna2d3, Pgrmc2, Rps6, Ndufb7, Fcgrt, Alb, Tm4sf4, Fabp7, Fcf1, Mterf4, Ccs, C1qbp, Erlin1, Psmb4, Mgmt,
Cela1, Timm10, Acsl3, Sod2, SULT1C1, Cd36, Eif4a1, Prdx1, Pop5, Psmb3, Dynll2, Bckdhb, Ndufb11, Samm50, Mbl1, Rps11, Wdr12, Tbca, Abcd3, Babam2, Timm17a, Decr1, Mrps7, RT1-Da, Tmem14c,
Glul, Urah, Coq3, Ciao2b, Sdhd, Ctsd, Rpl35a, Gc, Pfdn5, Timm21, Pbld1, Slc16a1, Nudt7, Mrpl11, Tarbp2, Rps20, Cd74, Pccb, Zfp36l2, Rps8, Chkb, Cisd3, Gtf2b, Cpt2, Ltap1,
Dgat1, Lyplal1, Pnpla2, Dnajb9, Atp5mc1, Snw1, Mrpl27, Adi1, Hsd17b2, Fth1, Btf3, Atp5f1c, Myo5b, Mcrip2, Cox5a, LOC690768, Rpl39, Thnsl2, Mrps23, Acsl4, Gsta3, Cox14, Aldh3a2, Msrb1, Zc3h15-ps3,
Mrps33, Cyp7a1, Ahcy, Araf, Higd2a, Nedd8, Hnrnpk, Ndufb8, Mrpl17, Apeh, Plrg1, Farsb, Kgd4, Ran, Rps19, Rbis, Lias, Slc27a2, Psma6, Me1, Trappc6a, Adh4, Hsd17b12, Atp5f1d, Cdv3l1,
Tfam, Comtd1, LOC120102456, Orm1, Itpa, Ldhal1, Vdac3, Fh, Cstb, Pmpca, Rpsa, Immt, Hspa8, Cpt1a, Sod1, Cr1l, Bcap31, Npm1, Mrps25, Uqcrc2, Psma1, Mrpl16, Vnn1, Bbs2, UGT1A6,
Tmem11, Lactb2, Bzw1, Pdk2, Rpl12, Adtrp, Mrps35, Nr1i2, Acadm, Pgk1, Mrpl41, Mtarc1, Nipsnap1, Atp5po, Stap2, Enpp2, Guk1, Micos10, Ndufs7, Commd6, LOC679725, Apoe, Rdh16, Hacd2, Pxmp2,
Ube2l6, Bri3, Churc1, Cmbl, Rps10, Trap1, Clu, Nubp1, Vps29, Pfkfb1, Wdr18, Cisd1, Slc25a10, Bsg, Psme2, Cyp17a1, Hspe1, Acox1, Tmem205, Hdip1, Dram2, Lamtor2, Rexo2, Acadvl, Chpt1,
Adh7, Vdac2, Rpl32, Adh1c, Cct5, Herpud1, Cox7a2l, Lhpp, Timm8a1, Ndufa3, Dhrs7, Grpel1, Nupr1, Fads2, Selenof, Sdhb, Ndufb5, Ldha, Acaa2, Macrod1, Rpl23, Chchd6, Cox7b, Pxmp4, Mrps24,
Nit2, Ndufa10l1, Gadd45a, Acbd6, Tprg1l, Atp5pb, Mrfap1, Ehhadh, Rpl18, Aqp7, Acadl, Acads, Ndufv2, Ebpl, Ppcs, Pgam1, Acaa1b, Tmt1a, Acat1, Rpl6, Atp5mc3, Sult1e1, Suclg1, Oplah, Timm23,
Psmb7, Gys2, Tmbim6, Mrps18b, Psma4, Ndufb10, Coq7, Ppp1cb, Psma2, Bcas2, Timm13, Cdc42, Ephx2, Dnaja2, Hsd17b10, Mrpl30, Csad, C5h1orf50, Psmd2, Degs1, Dhdds, Exosc4, Arpin, Mrpl32, Cidea,
Aig1, Cpt1b, Timm10b, Hprt1, Psma5, Crot, Mlycd, Pex11a, Dhrs1, Psmb9, Exosc5, C5h1orf210, Tcp1, Mgst1, Sorbs1, Fads1, Hadhb, Mrps12

Down-regulated or lower (282):
Serpina11, Banf1, Dhtkd1, Aox1, HSD3B, Hal, Serpina3m, Dpys, Cxxc5, Hmga2, Hspa5, Mpc1, Ugdh, Clp1, Pklr, Akr1d1, Zfp36l1, Rrp7a, Ghdc, Carhsp1, Cyp3a23-3a1, Apoa1, Sdc2, Csrp1, Stmp1,
Gclc, Glod5, Dapk1, Cth, Creg1, Pgap6, Srd5a1, Gck, Akr7a3, Fbp1, Klkb1, Slc22a1, Sigmar1, Cyp2e1, Dmgdh, Akr1a1, Cyp2c6, Ctdsp1, Ier2, Hp, Apcs, Nrep, Mif, Perp, Smim14,
Gsta2, Prodh1, Popdc2, Id2, Dcxr, Cpb2, Isca2, P4hb, Cd14, Pabir1, Fcna, Acy1, Smad5, Ltbp4, Tacr1, CES5, Alad, Hao2, Ctsc, Rcl1, Ece1, Lsr, Dio1, Nlgn2, Sparc,
Asgr2, Zfp36, Fbxw5, Sult1a1, Ca5a, Maob, Fetub, RGD1565889, Sert1, Enpep, Atp6ap2, Nr1h4, Slc25a25, Pts, Alcam, Rbm8a, Dab2ip, Khk, Cdo1, Ephx1, Uso1, Znrf1, Gucy1b2, Azgp1, Tsku,
Spp2, Helz2, Ccl6, Pigr, Swi5, Ccdc126, Vkorc1, Apoc1, Ibsp, Cd302, Tpt1, Cpeb4, Sypl1, Arap1, Lcat, F10, Gstm1, Pkdcc, Comt, Slc66a2, Fabp1, Rpl10, Pon1, Pyroxd2, Serpind1,
Nfe2l2, Pecr, Insig2, Otc, Dgat2, Fmo1, Eef2, Lipc, Baat, Igfbp3, Slco2b1, Tsc22d1, Gamt, Srsf11, Vps51, Nt5e, Smco4, Dpp4, LOC302085, Dnase1l3, Rbp1, Inhbe, Pdia5, Stt3b, Scarb1,
Avpr1a, Cyp3a18, Cyp4f6, Jun, Kdelr2, Tst, Rida, Gnmt, Myh9, Haao, G6pc1, Hsd17b6, Ddc, F5, Dlc1, Stac3, Kcna2, Tram1, Gbe1, Serpina3n, Cxcl12, Rnase4, Mrps5, Pck1, Tat,
Kmo, Papss2, Abat, Nsdhl, Sumo3, Upb1, Klf6, Ubl3, Cpn1, Pnrc1, Abcb11, Bmal1, Gk, Abcc6, Btg2, Tmed2, Slc10a1, Capn15, Ppp1r3c, Apoa2, Prdx4, C9, Prodh2, C3, Acly,
LOC120101643, Mtarc2, Ca3, Rab29, Cideb, Ang, Mgat4b, Gnpnat1, Cfi, Cyp51, Reln, Hrg, Pah, Plg, Rarres2, Ap2m1, Srsf5, Nudt4, Ppa1, Rnf19a, Cdip1, Wbp1l, Asic3, Gda, Serping1,
Cyp2c22, Atf3, Adora3, Enpp3, Serpina3c, Msmo1, Abcc2, Nptxr, Selenop, Map2k5, Chst10, Slc39a8, Cmpk1, Pnp, Pgrmc1, Pdia3, Dpyd, Ugt2b15, Osgin1, Cyp2c11, Prph, Apoa5, C1qa, Slc37a4, Tmem176a,
Cdh1, Cyp1a2, Notch2, Ugp2, Oaf, Canx, Ei24, C4bpa, LOC100125365, Cavin3, Vtn, Cyb5a, Cdc50a, Itih4, Slpi, Fahd2a, Pttg1ip, Itih3, Osbpl9, Shmt2, Cyp2f4, Copz1, Tubb4b, Arhgef19, Tmed7,
Cp, Fos, Tmed9, Sult2a1, Pon2, Sdf2l1, Slc19a2

Gene list: Fenofibrate-215 mg/kg in Corn Oil-Rat-Liver-3d
